Organism: Homo sapiens
Source: Enrichr library LINCS L1000 Chem Pert
Set type: genes differentially expressed after treatment with a drug or compound
Resource: https://clue.io/

Up-regulated or higher (51):
H2AC6 SELENOP CSRP1 HPGD TPSB2 XIST CENPE ACAT2 NRIP3 SCGB1D2 NR4A2 COL14A1 PON2 CA12 DLGAP5 BPI SH3BP5 FRMD4B PTPN6 SPDEF CTSG DEFA4 MLPH SHTN1 PIK3R3
HOXB6 SCGB2A2 TCN1 PTGS1 ZDHHC11 S100A8 H4C8 CSTA LTF TSPAN8 DPP4 MTA1 H2BC12L TPSAB1 RRS1 LY96 CPA3 H2BC5 H1-2 STEAP1 CSGALNACT1 BBX CAMP H2BC12 TSPAN13
S100A12

Down-regulated or lower (94):
PBX3, EIF1AY, PMP22, FZD2, GFOD1, ASAP2, PHACTR2, LGALS1, CCN1, COL5A1, TNS3, PALLD, CELF2, RGS1, NR2F6, NID1, DUSP14, CAVIN1, ASPN, COL4A1, EPHB2, CCN2, FHL2, F3, ADM,
FN1, ANOS1, VEGFA, DPYD, MAFF, SCGB1A1, TLCD3A, WWTR1, KLF10, CXCL14, SERPINE1, AEBP1, LTBP2, GADD45B, FSTL1, TUBA1A, MYLK, NEBL, IGHD, PEA15, ACKR3, H4C3, SEMA3C, DACT1, RPS4Y1,
THBS1, THBS2, TIMP3, LHX2, GADD45A, FHL1, HMOX1, ABHD4, TGFBI, TUBB6, BNIP3, TNNC1, MYL9, DDX3Y, OXTR, OLFML2A, KDM5D, CALD1, MXRA5, CLIC3, ACTA2, TNFRSF21, TGM2, PROM1, ALDH1A3,
PLAGL1, LBH, ID1, EFEMP1, MMP11, WEE1, FOSL1, KLF4, TPM1, RGCC, TGFB1I1, COL11A1, NUAK1, SPOCK1, MGP, LOXL2, TAGLN, NREP, CLIC4

Set: LJP006 BT20 24H-NVP-TAE684-3.33
